RBM39 (DataSet_02_151)
Homo sapiens, KnockTF

Method: differential expression after knockdown or knockout of a transcription factor or cofactor; direction is not given

Most changed genes, in the source's order (500):
ECHDC2, DOCK5, DPYD, DUOX1, TRAF3IP3, ATP13A4, HIF3A, SLC30A2, BGN, MAP2, ABHD1, NSG2, SCNN1A, CBLN1, DNAH6, FMOD, IRF4, MNDA, WWC1, TNFRSF11A, POLN, TNC, DGKG, MCHR1, VRTN,
RPGRIP1, ATP8B1, UFSP1, DMKN, DMRTC2, CABP1, GSDMA, LOC100294362, ESRG, CXorf58, SAMD14, PRKD1, LOC153910, DEMA1, FAM86B2, ARAP2, EFCAB5, ZNF682, LSP1, MGLL, ESRP2, GBP1, HOXD13, COL5A1, MYH11,
C9orf43, F2RL1, ZNF135, CARD18, FA2H, MCF2L, PLN, TEKT3, CELA2B, AQP9, TMEM105, CXCL16, GLI3, PTPN14, PDLIM3, BATF, SLC39A5, TTC23L, IGFBP3, CLEC18A, GEM, EPDR1, RASAL1, PDE4D, BTN1A1,
TEX101, CYP1A1, TMEM140, SGMS2, ASPRV1, HUS1B, APP, CAMK2N2, DBIL5P, COL17A1, COMP, KIAA1217, KRT36, CIDEB, LEFTY2, RPLP0P2, DOCK10, TBC1D26, GNAO1, CCL2, DISP2, CFAP157, GBP4, CALCR, SACK1E,
LRAT, PRRG2, ENTHD1, FZD3, IL33R, NPY1R, CALB2, FBXO36, SLC2A10, UPB1, GATA4, RNF113B, DDIT4L, DUSP15, DEPP1, MFAP4, KCND2, SLC6A17, ZCWPW2, KRT222, C10orf55, OTOAP1, CNFN, ZNF804A, TBC1D3B,
PYY2, ZNF546, ATP8B4, GOLGA8IP, MCTP1, LY75, TNS4, ENTPD8, SYT13, LINC03040, HES2, CASP14, GATA3, LRRC1, SORL1, IL17RD, FRMPD2, OVOL1, TSPAN10, TMPRSS2, UBL4B, PAPOLB, LOC100134368, HOMER2, GLS2,
TMEM169, GHRL, NPHS1, AIM2, FHIP1A, CHN2, FABP6, ZFR2, TLX2, HSF2BP, NPR1, H1-5, SERINC4, SVIL, FMN1, CD72, NHSL1, SLC22A17, PRDM16, PSD3, TIPE2, CELP, TSPYL3, CTLA4, ZNF385D,
CATSPERB, SARDH, TMPRSS13, PLS3, SATB1, RGL3, SH3D19, SHD, MYO5A, MMP25, FRY, CACNG7, PTPRE, ANK2, ZNF827, SVOPL, KIF26B, SOX7, GPR132, POU3F1, LOC100129138, LOC152225, LOC93432, EML5, KRT79,
CCDC154, TTC22, USP43, XAGE5, IL12A, GTF2IRD2, ITGA3, SPIB, HCST, BEST4, MYO10, TRIM40, HLA-L, MYL11, ABCA10, KRT27, AIFM3, TRIM55, FGG, RAD9B, DNAJB13, CCDC85B, TEKTIP1, NRXN3, MCOLN3,
SCGN, CARMIL1, EFS, STS, KLF8, IL4I1, PRUNE2, CHRNE, RIPOR2, CD48, NR4A3, BMP2, TSPAN8, RAP1GAP2, CRB1, MYO1G, ZFHX2, IL33, MMP13, CH25H, NDST4, DUOXA1, DUOX2, SLC5A12, LGI2,
PPP1R3A, MAGED4, ASB16, IL24, EN2, STK32A, MAB21L4, TMEM151B, ARHGEF37, KIRREL1, ABCA4, EGFL6, C1orf220, POP1, CDKL1, RRAD, HLA-DPA1, FIBCD1, EXOSC3, SPEF2, FBLIM1, KLK4, CELF4, NAALADL2, SPAG17,
VASH2, FCER1A, LGI4, CD74, FMO5, ADCY9, CA3, TSHZ2, SAMD5, NECTIN1, AFAP1, SMAD1, TRIM29, S100A16, SPDYE7P, ZFP2, PCDHGA1, C17orf107, GPR19, ADAM22, NRP1, MYO1H, PRAP1, XIRP1, H1-0,
NCR1, IPO4, ACP3, CEACAM1, CEBPE, CRYBG1, EVPL, PHOSPHO1, C2CD4C, SPATA21, GPX5, ABCC13, FBN1, GAGE10, TAFA2, FZD9, SLC38A12, CPZ, LPO, PIPOX, CKM, CLMN, HDC, CASP4, SLC25A27,
KIF1C, PADI4, LIMS2, LIM2, MSI1, ZAR1, H3-5, KIF19, PKD1L2, TMEM160, DMGDH, PLCD4, REPS2, NINL, TMOD4, CEACAM21, LOC100132215, ZBTB16, CENPBD1P, SLC16A4, CRYBA2, SPSB1, GCNT1, DNAJC11, SLC6A19,
ABCB5, DLEC1, CYP3A43, SLC4A8, PHF21B, CNGB1, ST6GALNAC2, ULK2, DSP, MACROH2A2, SEPTIN3, SLC6A2, EFNB3, HGD, GNG13, HEY2, PI15, MTTP, TSSK4, MDGA2, KCNN3, GRIK4, TDRD9, SLC1A7, SLAMF9,
ZNF22-AS1, TMEM92, IGF2, BTNL3, ADRA1D, TPSAB1, TTC9B, FLJ13224, EGR3, GPR173, AGBL4, SULF2, ZFP28, ZNF667, TOX, COL5A2, ARHGEF33, HLA-DMB, MGAM, CLCNKA, CLUL1, DHFR2, MOV10L1, GATD3, ZFP91-CNTF,
CGN, SPMIP6, SH2D1B, MVP, TMEM37, GCNA, DUSP8, SYNGR4, ARK2C, RPL21P28, LGALS4, PIH1D2, NRN1L, HSPB3, RUNDC3A, TBC1D10C, PAEP, CYTIP, ELOVL2, CATSPER4, MSMB, PMS1, GOLGA7B, COG6, MTCH2,
ELF3, CLEC4M, LRRC43, KCP, VEPH1, PBX3, TPH2, ETV7, HPN, TGFBI, TNNT3, SPATA9, GPR174, CACNA2D4, LDHD, TTC39C, ZNF568, KLK8, TRIM2, TREX2, CD36, ANKRD20A4P, TPK1, DSC3, ACADM,
TXK, HAVCR1, DUSP4, TMPRSS5, LCN12, LOC401127, PHYHD1, CPA5, SCG3, CLDN6, AP4S1, RNLS, H2BC3, MRM1, LRRC24, MUC4, PITPNM3, FREY1, CLIP3, RPH3AL, FAM174B, KATNB1, SRRD, SLC6A4, CALCA,
PDGFRB, COL10A1, TOX2, GNAI1, XCL1, HHIPL2, ESPNL, PNLDC1, XDH, PLXDC1, PDHA2, KIF5C, COL3A1, RASSF6, ZPLD1, GLOD5, MCC, EIF4E1B, KLHL38, CCDC87, SBK1, ARID3C, GPX1, C15orf40, TMEM67
